Organism: Homo sapiens
Source: Harmonizome dataset LINCS L1000 CMAP Signatures of Differentially Expressed Genes for Small Molecules
Set type: small molecule perturbation
Association: gene-small molecule associations by differential expression of gene following small molecule perturbation
Measurement: gene expression by L1000 assay

Increased expression (29):
1060P11.3, AMOTL2, ANXA1, ATF3, CDKN1B, CHIC2, CSRP2, EFEMP1, FBN2, G0S2, GABRP, GPM6B, HMOX1, KRT23, KRT5, LPL, MATN2, MT1X, NAV2, NEDD9, NQO1, PHLDA1, PLBD1, RND3, STC2,
TFAP2A, UPP1, VTCN1, ZBTB18

Decreased expression (24):
- AMACR (alpha-methylacyl-CoA racemase)
- BASP1 (brain abundant membrane attached signal protein 1)
- BIK (BCL2 interacting killer)
- C3 (complement C3)
- CLEC2B (C-type lectin domain family 2 member B)
- CLIC4 (CLIC family member 4)
- COL10A1 (collagen type X alpha 1 chain)
- DCN (decorin)
- GPNMB (glycoprotein nmb)
- HES1 (hes family bHLH transcription factor 1)
- HS2ST1 (heparan sulfate 2-O-sulfotransferase 1)
- IGFBP6 (insulin like growth factor binding protein 6)
- LXN (latexin)
- MAP7 (microtubule associated protein 7)
- PCLAF (PCNA clamp associated factor)
- PLA2G2A (phospholipase A2 group IIA)
- PODXL (podocalyxin like)
- SELENOP (selenoprotein P)
- SLC44A4 (solute carrier family 44 member 4)
- SPON1 (spondin 1)
- TFPI (tissue factor pathway inhibitor)
- TIMP3 (TIMP metallopeptidase inhibitor 3)
- TOP2A (DNA topoisomerase II alpha)
- ZDHHC11 (zDHHC palmitoyltransferase 11)

Set: BRD-A54927599_-666_MCF7_6.0_h_10.0_um
